# PIN1 DEPLETION HUMAN GSE26262 CREEDSID GENE 477 DOWN

Organism: Homo sapiens
Source: ChEA3 benchmark signatures
Content: genes that go down after a single transcription factor is knocked out, knocked down or overexpressed (GEO study)

Genes (323):
CLDN7, SKA1, PBK, NCAPD3, GINS4, GLCE, SIX2, TACC3, SHCBP1, PTPN2, EIF3K, APOLD1, SNUPN, NMU, HELLS, KIF1B, MCM10, DTYMK, SUV39H2, DOCK2, PIMREG, ASF1B, TGFBI, KIF2C, PLSCR1,
MAGEA3, CAMK2N1, CTSL, UXS1, DPY19L2P2, TTC33, CDCA8, CDC25C, GABPB1-IT1, EPB41L4B, SGK3, PRC1, RAD51AP1, CNTRL, CDT1, MACROH2A1, PIN1, RIDA, RACGAP1, APOBEC3B, CENPN, CPS1, NCAPH, ZBTB6, TAF5,
COL6A3, FABP5, PPP2R3A, ESPL1, CDK1, ZNF451, CEP83, COL15A1, KIF18A, MSH2, ARL6IP1, NSD2, CCNE2, ITGAV, PPP3CA, CCT3, ASB13, SEPTIN2, UBE2S, NEMP1, NAA50, DLEU2L, SMC6, CDK19, TOP2A,
SLC22A4, SPC25, GPSM2, PLK4, MIS18BP1, PLK1, WDHD1, FBXO28, SSRP1, IFRD1, UBR7, UBE2C, TFPI2, WIPI2, ST7, DBN1, CCNE1, DNA2, LAMC2, LAPTM4B, UNC119B, SRPK1, ATAD2, MCM3, COL5A1,
COCH, MKI67, CALB2, TTK, GFPT1, HMGN2, PHF14, WDR41, MAGEA2B, LAMTOR2, ODF2, EMC9, ETS2, PRIM1, BUB1B, KDM1A, TFPT, TRIP13, HEATR3, TMPO, IFRD2, POLQ, BORA, JAG1, RASA2,
NRGN, CDC20, SCAF8, ASXL2, AUNIP, IVNS1ABP, ETS1, ADGRG1, L1CAM, CENPF, PNMA8A, PPIC, RFWD3, NEIL3, PRCP, EFHD2, R3HCC1, PRKAR2B, TROAP, MFAP1, SLCO1B3, PLGLA, SUN2, MYBL2, RRAGD,
HNRNPUL1, PRSS12, HTATSF1, S100A3, CEP55, CKAP2, E2F8, MIS18A, PSMC5, ASH2L, FANCG, LRIG1, CDC123, BRIP1, ACSL1, KIF18B, HMMR, CBX1, TK1, NEK2, BRCA2, TBC1D31, LSM14B, SMTN, INCENP,
TRAK2, BRCA1, CENPA, OSBP, CCNA1, TNC, DCK, CHST2, OXCT1, NCAPD2, MAGEA6, SGK1, DLGAP5, MCM4, SPTSSA, FOXM1, LRRFIP2, CDKN3, PCLAF, XK, EED, ILF2, KIF15, PARPBP, GTSE1,
DENR, AURKB, CPNE1, PTTG1, TRMT5, NUSAP1, PDE2A, CIB1, ASPM, CCP110, SAMHD1, TASOR, CKS1B, ARHGAP32, TCN1, DOCK4, HK1, MOK, KIF20A, CCNB1, SRR, HJURP, CCNB2, PLGLB1, SMAGP,
DTL, DGUOK, ARHGAP11A, CCDC90B, TMEM243, LSM5, LYPD1, KIF11, MNS1, HHEX, TPX2, ATG4A, STARD13, CCNA2, IL11, LMNB1, ASB9, NCAPG, BIRC5, CDCA3, CD82, SLC25A44, TNIK, CCNF, CDC45,
LAMB1, TVP23B, EZH2, SORBS2, RPIA, PSRC1, UBP1, SLFN12, CENPE, MRPL11, ST6GALNAC5, NFATC2IP, CAD, LAPTM5, DEPDC1, DNAJB6, PTTG3P, HDAC4, RRM2, CRISPLD2, KIF20B, SMC4, ARNT2, SLBP, CDKN2AIP,
OSTM1, NUP62CL, F9, PTBP2, ENTPD7, KIF4A, PSTPIP2, PTHLH, ZNF33B, CYP26B1, FEN1, KCNK1, DHFR, TNFSF15, IGFBP3, SPAG5, CIT, MAGEA12, MED28, GFRA1, ADIPOR1, KIFC1, PDE8B, CHEK1, FANCI,
MELK, SOHLH2, METAP1, MAPKAPK5, NDC80, KIF14, THRAP3, CEP57, UBE2J1, BLM, NCAPG2, BPGM, UNG, FBP1, DUT, SNHG17, ADSS2, DLEU2, PTK7, ZWILCH, OSTF1, OIP5, LMO2
